CPC005 A549 24H-ki 8751-10.0
Homo sapiens, Enrichr library LINCS L1000 Chem Pert

Set type: genes differentially expressed after treatment with a drug or compound
Resource: https://clue.io/

Up-regulated or higher (124):
ZYX, PRKCI, STXBP1, RASGRP2, ATXN10, CYP51A1, EMC7, MVB12B, PPP4C, SH3BP5, MEIS3P1, PKLR, CCL25, AP1S1, SLC5A6, CYLD, BEX4, COL19A1, FRMPD4, B4GALT1, CCR9, ZNHIT6, IGHM, ZNF84, C2CD5,
ARL8B, ISYNA1, ASMT, LRRC15, ZNF783, REEP5, ZNRF4, STAMBP, INF2, PLSCR2, ATP2B2, ADSL, HMGA2, CTBP2, TLE6, UBQLN2, CERS4, ZRSR2, LOC220594, ZNF93, ZP2, CREB1, BTF3P11, ALG12, APOE,
FAM131B, BCR, PPP1R14B, DKK3, HEMK1, CRYGB, DDX31, ABCA4, AHR, DICER1, PLXNA1, ZNHIT2, LSM14A, PHKB, ZNHIT1, ANP32A, MT1G, NBR1, HSD17B11, CWC25, CCND1, ZNF79, SPINK2, PTPN1, ZSCAN16,
GOLGA2, ZSCAN12, CEP85, CLDN7, MIIP, BCLAF1, NCR3, HDC, PTPRO, ATP6V0E1, FOXC2, NPR1, XPNPEP2, CRYGC, AKR1B1, KIF2C, ARMC1, CDC40, GPRASP3, DDX28, CASP1, ADCY2, ATP6V1C1, EPOR, ZNF839,
CDK10, HTR2C, ZZEF1, POLR1HASP, ATRAID, CDH3, HOMER2, ZNHIT3, CLCNKB, MTMR7, BLVRB, CDHR1, HTR3A, ALX3, MAP2K2, PPP2R5D, ATP6V1E1, ZPBP, IL6ST, DLEC1, GATA3, RIMS2, AQP1, GRID2

Down-regulated or lower (46):
CBLB, ENPP1, CLN3, BACH1, CCNL2, SATB1, DICER1, FGFR1, PRAF2, RETREG2, ANKRD12, GM2A, CXCR3, BCAT1, ABCD1, TGFBR2, ACO2, BMAL1, TRAM2, SUB1, COL4A3, CD81, NR2C2, CDS2, EP300,
TMEM230, CDC14B, RASA1, AHCYL2, CEP135, NR2E1, WASF3, CDC16, LYRM1, FAT1, CDK2AP1, EIF4EBP1, SACK1E, ADRB2, PROS1, HLA-DRA, DUSP26, KIF14, ARPP19, APMAP, CCL17
